E14 10 5M Old GSE137506 1
Mus musculus, Enrichr library RNAseq Automatic GEO Signatures Mouse

Study: GSE137506
Set type: genes differentially expressed between conditions of a GEO RNA-seq study

Up-regulated or higher (250):
Macroh2a1, Elf2, Chtf8, Rpl23a, Llgl1, Rpl32, Uck2, Fam110a, Zfp41, Hnrnpm, P4hb, H3f3a, Vcan, Clic1, Lix1l, Rps18, Rps5, Tmpo, Ssrp1, Rpl10a, Tpm4, Mtss1, Hmgb3, Naca, Gm10163,
Tubb2b, Zbtb12, Ddah2, Zfta, Samd14, Ilf2, Gm6863, Ctnnb1, Rps17, Cotl1, Rpl39-ps1, Hnrnpa1, Ctbp2, Rps14, Btf3, Impdh2, Rps4x, Nasp, Nrep, Vars1, Jpt1, Marcks, Cct2, Tacc3, Nfib,
Ldb1, Mex3a, Sec61a1, H1f0, Igfbp2, Parp11, Rpl27-ps3, Adgra3, Dpysl5, H2az1, Hnrnpab, H2az2, Zfp57, Ezh2, Rps23-ps1, Gnai3, Smarce1, Trp53, Bzw2, Rps6, Macroh2a2, Fbl, Marcksl1, Prdx2, Tead1,
Fabp7, Fzd1, Mapre1, Ptma, Rpl4, Npc2, Rpl36a, Armc10, Csnk1e, Snrpb, Dchs1, Smarca4, Rps24, Rps26, Gpc2, H3f3b, Rcc2, Apex1, Sbk1, Eef1g, Flna, Knop1, Fat4, Vps72, Eif4a1,
Cbx1, Mdk, Ubap2, Prmt1, Hmgn1, Wbp1, Txnrd1, Nfia, U2af2, Kdm2b, Hba-a2, Cdc42ep4, Arf4, Ncapd2, Rpl7a, Kdm4a, Dbn1, Hdac2, Hnrnpa0, Hmgb2, Cdk4, G3bp1, Mycl, Eef1b2, Shisa2,
Zfp422, Rpsa-ps10, Nnat, Septin9, Ybx1, Ptbp1, Rack1, Fkbp4, Msi1, Cnn3, Zfp362, Tubb5, Racgap1, Trim28, Zfp521, Atat1, Tbc1d16, Plxnb2, Eif3d, Arvcf, St6gal1, Nutf2-ps1, Eef1a1, Dnajc9, Phc2,
Adgrg1, Rpl3-ps1, Cd24a, Myt1, Cxadr, Raf1, Lmnb1, Map4k4, Rcbtb2, Rpl6, Sephs1, Snrpd2, Cdca4, Smo, Casp3, Smarcb1, Nes, Ptk7, Efnb1, Tle3, Trp53i11, Ccnd2, Nras, Dazap1, Pard6g,
Lhx2, Cct5, Nap1l4, Mta2, Maged2, Raver1, Cct3, Tcf3, Vrk1, Col4a1, Epb41, Ppp2r1b, Sfrp1, Pabpc1, Npm1, Sox12, Kif26a, Sox11, Dcakd, Nkain1, Dcx, Btg1, Efnb2, Cdh2, Sox4,
Rcor2, U2af1, Traf4, Brd3, Idh2, Ranbp1, Rpl7, Tmem131l, Rbm15b, Cemip2, Sema5b, Cdk2ap1, Rps3, Rbbp4, Rpl14, Ilf3, Set, Mta1, Vim, Odc1, Ppp1r14b, Neurod6, Actl6a, Nono, Rpl22,
Snrpe, Erh, Idh1, Rpl10a-ps1, Phf21b, Rnd2, Ehmt1, Rps19, Rps25, Cacfd1, Kdm1a, Dpysl3, Vat1, Eif3l, Natd1, Rpl18, Gm15500, Mex3b, Mcm7, Reln, Anp32b, Csk, Rnd3, Actg1, Ddr1

Down-regulated or lower (250):
Aak1, Acsl5, Acsl6, Adam22, Adam23, Adarb1, Adcy1, Ahcyl2, Aldoa, Anks1b, Ap3m2, Aplp2, App, Arap2, Arf3, Arhgap26, Arhgap32, Arhgap44, Arhgef9, Atp1a1, Atp1b2, Atp2b1, Atp2b2, Atp6v1g2, Brinp1,
Btbd3, Cacna1a, Hpca, Cacna1i, Cacnb4, Cacng3, Cadm2, Cadps2, Camk1d, Camk4, Camkk1, Camkk2, Camkv, Camta2, Cap2, Cav2, Cdk14, Cdkl5, Cds1, Cds2, Chgb, Chn1, Chrm3, Chst1, Cnksr2, Cnnm1,
Cpe, Cpeb2, Crebl2, Cry2, Cx3cl1, Dagla, Dbndd2, Dkk3, Dlg2, Dnajb14, Dnajc27, Dpp10, Dusp3, Dzank1, Efr3a, Emc7, Eno2, Eps15, Etnk1, Faim2, Fam107a, Fam131a, Fam217b, Fam81a, Fbxl16,
Fbxw7, Fndc5, Frrs1l, Gaa, Gabarapl1, Gabbr2, Gabra4, Gabrb1, Garnl3, Ghitm, Gjc3, Glrb, Glul, Got1, Gpd1, Gria3, Gria4, Grid1, Grin2a, Gstm1, Gucy1b1, Habp4, Hdac11, Hecw2, Hpcal4,
Ids, Il1rap, Inka2, Ipcef1, Iqsec1, Iqsec2, Itpr1, Jade2, Kalrn, Kcnab2, Kcnb1, Kcnc3, Kcnj10, Kcnj3, Kcnj9, Kcnq5, Kif5a, Kifc2, Lmbrd1, Lsamp, Luzp2, Lzts3, Map1a, Map2k1, Map6d1,
Map7, Map7d2, Mapk9, Mast3, Mbnl2, Mef2c, Mfap3l, Mical2, Micu3, Mpv17l, Mrtfb, Nacc2, Napb, Napg, Nat8l, Ncald, Nceh1, Ndrg3, Nebl, Necab1, Nefm, Ngef, Nkiras1, Cnp, Nptn,
Nptxr, Nr1d2, Nrgn, Nrxn1, Nsf, Ogfrl1, Osbp2, Osbpl1a, Oxr1, Pcdh7, Pclo, Pcnx2, Pcsk2, Pde1a, Pde2a, Pde8b, Per3, Pgm2l1, Phf24, Phyhip, Pla2g7, Pld3, Plec, Plekhb1, Plekhb2,
Plp1, Ppip5k1, Ppm1h, Ppp1r16b, Ppp1r9a, Ppp2r2c, Ppp3ca, Ppp3r1, Prepl, Mbp, Prickle2, Prkcb, Prkcg, Prmt8, Prnp, Prrt2, Psd3, Pter, Ptprn, Purb, Rap1gap, Rap1gds1, Rapgef4, Rapgefl1, Rasgrf1,
Rcan2, Rgs7bp, Rims3, Rnf112, Rora, Rph3a, Scn1a, Scn2b, Scn8a, Septin4, Septin8, Sirpa, Slc24a2, Slc2a13, Slc2a3, Smim13, Snap25, Snph, Socs5, Sparcl1, Stim1, Sv2b, Syn2, Syne1, Syngr1,
Synj1, Synpo, Syp, Syt13, Syt7, Tef, Thy1, Tmem278, Tppp, Trf, Trpc1, Tspan2, Tspan7, Ttc7b, Ttll7, Tuba4a, Uhmk1, Unc80, Vamp1, Vamp2, Ywhah, Zbtb4, Zbtb7a, Zfp365
